# LGX-818

Organism: Homo sapiens
Source: Enrichr library LINCS L1000 Chem Pert Consensus Sigs
Set type: genes differentially expressed after treatment with a drug or compound
Resource: https://maayanlab.cloud/sigcom-lincs/#/Download

Up-regulated or higher (239):
SLC16A1, SLC38A6, EIF4G3, ESR1, SDS, TUBB4B, DDX3X, BEX1, EEF1A2, KAT2B, NEFH, SCG2, VAMP1, CA2, SQSTM1, HMBS, CCNB1, TMEM147, PLCB3, ODC1, GAS6, NNMT, APOC1, CCDC92, ASS1,
CTSK, DNAJC6, WASHC4, CACNA2D2, COQ2, RAMP1, NMU, ZDHHC11, UBR4, GCLM, PCK2, IKZF1, CIRBP, ZCCHC14, FAM50A, SRGN, GSTA4, SERINC5, MICAL1, SNRNP25, CXCL2, AK1, TERF2IP, CEMIP2, LGALS4,
MYCBP2, CHI3L1, ID2, PDZRN3, TIMELESS, TFRC, LDOC1, TM4SF4, TCF25, CDC20, TFF1, GOLGA8H, FABP4, SLC16A6, RGS4, TESC, PSAT1, EFNB2, DLK1, CDO1, CTH, NELL2, CD36, UPF3A, NME3,
AMMECR1, MCOLN1, ABCA5, ETV5, MSLN, FTL, PCCB, TFF3, LXN, GPNMB, PGLS, VNN1, PRKD1, LAMP5, CDKN3, SCGB2A1, KRT16, AKR7A3, DUSP4, CD320, MTERF3, COL4A5, IRAK1, VBP1, PPP3CA,
HACD2, PEG10, GPX1, MT1M, PLXNA3, NDUFB2, PDGFA, ATF5, BLVRB, LAGE3, CLGN, CLPX, GASK1B, ATP2A3, ADA2, COL5A2, G6PD, POR, SPAG7, TAX1BP3, TM7SF2, EPHX1, UCHL1, WDR19, ACADVL,
COL3A1, FECH, CHST1, LY86, RBM6, GMPR, FADS2, CPNE3, LYZ, EVI2A, PARP1, BCAP31, AKR7A2, GREM1, GPX2, MYO1D, CHMP4A, ADI1, WWP2, MCUB, DST, TCTN1, POLR2L, BBS4, LCN2,
SCUBE2, SERPINA5, CEMIP, TMPRSS3, ITGAE, CHAC1, RTN1, AMDHD2, AOPEP, SPG7, PLEKHM1, MAST2, NLGN4X, KLK5, NQO1, DAPK1, RSRP1, GSTZ1, IGFBP1, NTS, BASP1, VPS13C, AKR1B10, FABP5, TST,
IMPDH2, RPS6KA2, PDCD6IP, SLC7A5, GJA1, THY1, GPC1, SPON2, SLC7A11, WSB1, ALDH2, RALB, STXBP1, VCP, SPP1, KYAT3, FZD10, ENPP1, PIEZO1, MAMLD1, ADAT1, SOX9, DEGS1, RABEP2, KLK6,
MMP2, PLXNC1, TUBB3, CYBA, MMP11, IFI27, NID2, LRIG1, ANPEP, MYBL1, CYBRD1, IFRD1, CLEC4A, FGA, CYTIP, FGL1, HBD, SCGB2A2, ANOS1, RUNX3, P4HTM, CDC25B, ELP1, LOXL2, TIMM9,
BANK1, KPNA2, COL8A1, PRAF2, STUB1, PTGDS, ATP5IF1, POP5, TRAPPC2L, TUBB2A, EIF5, PTPRG, FBXO21, LY96

Down-regulated or lower (245):
ABLIM1 ACKR1 ACP6 ACSL5 ACTA2 ACTG2 ACVR1B ADGRG6 ADORA2B ADRB2 AKAP12 AKT3 ALDH1A2 ALDH1A3 AMACR ANXA6 APOBEC3G APOL1 APOL3 APOL6 AQP3 ARHGAP29 ARHGDIB ARL6IP5 AXL
BACE2 C1R C1S CA12 CAPN6 CASP2 CASP4 CBX7 CCL20 CCN1 CCND2 CD200 CD3D CDA CEACAM1 CEACAM6 CHEK2 CHP1 CHRDL1 CKB CLDN8 CNN3 COCH COL4A2 COXFA4L2
CRYAB CRYBG1 CRYZ CST6 CYB561 CYB5A DACH1 DEFB1 DMD DNAJB9 DUSP1 E2F2 EDN1 EEF1AKMT3 EFHD1 EIF2S3 EIF3L EIF5A EMP3 FABP7 FAM13A FBL FGFBP1 FHL1 FHL2
FHOD3 FOXO4 FXYD2 G0S2 GALNT12 GALNT14 GBP2 GLUL GOLPH3L GPR87 GPX3 HIPK3 HIRA HMGA2 HMGCS2 HOXB7 HS3ST1 HSPB1 ID4 IFIT5 IFITM1 IFITM2 IGFBP5 IKBKE IL1A
IL1B IL2RG INHBA INPP4B INSIG2 INTS3 ITM2A ITPR1 JMJD6 JRKL KCNJ15 KCNJ16 KCNS3 KDELR3 KLF9 KRT13 KRT18 KRT19 KRT5 LBH LETMD1 LHX6 LIMCH1 LMAN2L LMNB1
LOX LPAR1 LRIF1 LY6D LY6E MALL MAOA MAPK13 MBNL2 MET MLLT11 MMP7 MPO MREG MTCL1 MXI1 MYH11 MYL9 NDRG1 NDRG2 NEDD4L NEDD9 NOP53 NR3C1 NRIP3
NRN1 NUCB2 NYNRIN OSER1 PCP4 PCTP PDIA3 PDLIM1 PENK PFKFB3 PKIG PLAAT4 PLAC8 PLTP PPP1R13L PRELID3B PRPS2 PRRG4 PSMB8 PTGES PTGS2 RAB25 RAC2 RASGRP1 RCAN1
RCN1 RHOB RIPK4 RNF128 RNMT RUBCNL S100A2 SAP18 SCNN1B SERPINA1 SERPINB2 SERPINE1 SERPING1 SLC11A2 SLC1A1 SLC22A5 SLC26A2 SLC27A2 SLC5A6 SORBS1 SORBS2 SORBS3 SORL1 SOX4 SPINK1
SPINT1 SPRY2 SSX2IP ST3GAL5 STK26 SYBU SYNE1 SYNE2 TAGLN2 TARP TBL1XR1 TCEAL9 TFPI TFPI2 TGFA TGM2 TIMM22 TIMP3 TLE2 TLE5 TMEM97 TNFAIP3 TNFRSF11B TNFSF10 TNIP1
TNS1 TPM1 TRAPPC3 TRIB1 TSPAN4 TUBB TXNIP UAP1 UBE2L6 VWA8 WEE1 WFDC1 WFDC2 WIF1 ZBTB16 ZBTB18 ZDHHC6 ZNF264 ZNF274 ZNF91
